Organism: Homo sapiens
Source: Enrichr library L1000 Kinase and GPCR Perturbations
Set type: genes differentially expressed after knockdown, knockout, mutation or overexpression of the named gene
Resource: https://clue.io/

Up-regulated or higher (300):
OR7C1, GADD45B, SLC16A3, PCDHGA9, HACL2, SNX1, MAD1L1, DDIT4, KCNK13, B3GNT4, ASPHD1, GCM1, PHLPP1, HEXIM1, TRIM29, EXPH5, ZNF711, RPS14P3, PORCN, GAK, STAB2, ZNF701, GABPB1-IT1, SLC35A1, NBEA,
SFTPB, RPL37, CCDC85B, ERG, DUSP22, LYPLA2, LINC02249, SH3BP1, TTLL3, FOXL2, EYA2, WDFY3, TBXT, BRD1, AOC2, PFKL, ZFYVE9, ATRX, ZNF280B, RXRB, ATXN2L, HMG20B, TPT1, TAC3, KIR2DL2,
MTMR14, ETNK2, SEC14L5, GRIK5, URGCP, ANKRD55, SPAG6, HOXC13, COPE, GSK3A, DACT1, RIMS2, TNK1, LOC389906, STX18, PARP3, SART3, GNA15, MIA2, PHF8, ZNF573, DKKL1, C22orf31, RPL4, EPB41L4A,
PDZD7, GAL3ST1, PRB3, H2AC4, HLA-F-AS1, MED27, HK3, EEF1A1, HYDIN, KIR3DL1, RPL6, GP1BA, CNOT8, UPF3A, ARFIP1, SNRPN, PRB1, NENF, TMEM74B, RARA, SDK2, KPLCE, ZNF202, ECSIT, EEF2,
LCN1, FER1L4, CCDC92, KIR2DL1, PICK1, ADCY10, HEG1, AOC4P, NPAS1, KCNK12, ZBTB7A, DHX8, ADRA2A, C3orf18, FBXW11, HSD17B7, HOXA5, NHERF1, LRPAP1, CSTA, ASMTL-AS1, CCNT2, MCL1, KRTAP9-9, PCYT1B,
RET, DOCK5, PRIM2, PPL, LOC202181, ZNF3, RRP1, CPSF7, RDH8, CA1, NOC2L, SLC3A1, EIF1AY, HSD17B14, OMG, CACNA1D, POLD2, NXF2, RPL7, ZNF407, APOBEC1, PPP1R11, PLEK, PLA2G2D, ZIC4,
ATRAID, GDF5, UBC, SLITRK5, SH3BP5, SPTLC3, HNRNPA1, FOS, CFAP70, VAT1, MACROH2A2, MYOC, CWF19L1, CLDN15, PELP1, ANKRD12, CBX8, PLEKHF2, GAD2, TBC1D17, SLC6A13, GATA2, ATP11A, ENTREP3, LILRB5,
ARID5B, BAHD1, DENND3, MEF2A, KIR3DL3, CHIA, PLCH2, GHR, ARL4D, GPR137, PRRC2A, CDS1, B3GALT2, KDM4A, LIN37, TCF4, NIPBL, ZNF408, ARMC7, PBLD, RORB, LINC03124, RNF167, ID2B, ACR,
HTR7, ZNF133, MYH6, ZNF778, FBXO38, C1QBP, CHST15, EIF4A1, ZNF175, SSH3, ADAMTS13, GLI1, EIF3F, KRIT1, POLR2A, PHGDH, SUGP1, GRB10, SLC2A4RG, HHAT, PCDHB12, NKX2-5, ZNF446, RBP3, PRDM8,
ZNF629, CHD2, PHF7, RPL13P5, TAF6L, ACKR5, BLCAP, MSX2, BMP6, UNC50, LOC79999, PHTF2, PRPF6, MECP2, FLJ20712, PRG4, ARSF, UGT2B15, EFHC1, FGF13, DEPP1, LRAT, PIN4, WBP2, CHST10,
SIAH1, SLC35E2A, RPS15, STUM, SUMO2, ZNF350, RSL24D1, CSTF2T, AHNAK, ATAD5, PEX5, STX1A, RNF32, WDR25, NFIL3, FCGR2A, MYRIP, BABAM1, TLX1, TMPRSS5, UCP3, IL20RA, ATXN3L, TMEM143, LINC01711,
LCT, CLCN5, SH2B1, CATSPERZ, SEMA7A, REV3L, SMO, FUT2, NPPA, EEF1G, PLCH1, HAAO, TXN2, KIAA0319, HBBP1, MAP2K5, PFKFB4, FFAR3, TSPYL1, PML, EAPP, ZFP69B, PRKACG, RPS28, TLCD3A

Down-regulated or lower (300):
ABCG5, ABHD6, ACKR2, ACOXL, AMELY, ANKRD7, ANTKMT, ANXA2P1, APEX1, APOBEC3A, ARFGEF2, ARMC6, ASB1, ASMT, ATG2B, ATP5F1C, B9D2, BICD1, BIRC5, CACNA2D3, CADM4, CC2D1A, CCDC106, CCDC70, CCNB1,
CCT8L2, CD151, CD6, CD80, CDADC1, CDC5L, CDH22, CDHR1, CDK17, CDR1, CDY1, CEP152, CERK, CFAP43, CFHR5, CHRNA10, CISD1, CITED1, CLN5, CLN8, CLTB, CMAHP, COPA, COX5B, CPLX2,
CRCP, CSNK1G2, CTSW, DCLRE1C, DCTN6, DDI2, DDX54, DERA, DHDDS, DNAJB12, DNM1, DSCC1, DSPP, DUS1L, DUS4L, E2F3, E2F5, EDDM3A, EDDM3B, ELK4, EOGT, ERCC8, EREG, ESPL1, ESRRB,
EWSR1, EXOC6B, EXOSC1, F2RL3, FASLG, FIP1L1, FJX1, FOXA1, FUT7, GABARAPL2, GABRG3, GAPDHS, GFER, GFI1B, GFPT2, GGA2, GINS3, GLIPR1, GNAL, GNAT3, GNRH1, GP2, GPATCH4, GPR88, GTPBP1,
GUSB, H2AC11, H2BC11, H2BC4, HAP1, HBQ1, HCRTR1, HEBP1, HEMK2, HEXA-AS1, HOXA3, HROB, HS2ST1, HTR2B, IDI2-AS1, IDS, IGHMBP2, IL12A, IL12RB1, IL2, IL36G, IL36RN, IL9, IMPG2, INVS,
KANK3, KCNA4, KIF1C, KL, KLHL1, KLHL11, KLHL18, KLHL21, KLHL22, KLRC4, KPNA3, LDHAL6B, LINC00472, LINC00588, LLPH, LMX1B, LOC100131298, LOC1720, LOC51145, LOC647070, LONP1, LRPPRC, LRRC19, LTB, LUC7L3,
MAD2L1, MAGEB3, MAPRE3, MELTF, MEOX1, METTL5, METTL8, MINDY2, MKRN3, MKRN7P, MLN, MOCOS, MPZL1, MTCL2, MTERF3, MTNAP1, MTNR1B, MUSK, MYDGF, MYH15, MYL7, MYNN, MYO7A, NAGLU, NARS2,
NAV3, NBAS, NCOA2, NDUFAF7, NEK2, NEUROG1, NKAIN1, NKX6-1, NOL10, NOX3, NPPC, NR2C1, NRDE2, NUP188, ODZ3, OPRM1, OR2H2, OR7E19P, PAGR1, PAICS, PANK3, PAQR4, PCDH11X, PDCD6IP, PDHB,
PHOX2B, PIGC, PITPNA, PLAGL2, PLOD3, PLS1, POLR3F, PPIA, PPIAL4A, PPP2R5A, PPP2R5C, PRKCA, PRL, PRM1, PRRC2B, PRRG2, PRSS8, PSMD5, PSME2, PSMG2, PTPN14, PTPRZ1, PURG, PVT1, PWAR5,
PYCARD, RAD21L1, RAD50, RAD51, RANBP2, RECQL5, RHBDD3, RIOK2, RMDN3, RPL19, RPL27, RPL30, RPL39, RPS18, RSU1, SC5D, SCLY, SDHB, SEMA4G, SLC12A4, SLC26A10P, SLC29A2, SLC2A1, SLC35F5, SNRNP27,
SNX29P2, SOX14, SOX30, SPATA31C2, SPRY4, SPTLC1, SRRD, SSTR1, STAP2, SUV39H2, TAL1, TAS2R7, TBC1D13, TBC1D29P, TCL6, TCP11L1, TEX13B, TEX28, TFPI2, TIMM9, TMC6, TMEM14B, TMEM161A, TMEM223, TMEM43,
TMEM50A, TMEM50B, TMOD1, TNFRSF10D, TNNI3, TP53AIP1, TP63, TPGS2, TPT1P8, TRAF2, TRGV5, TRPM1, TSLIG3A, TTC22, TUBA8, UNKL, VPS26C, WSCD2, YAP1, YTHDF3, ZKSCAN1, ZNF154, ZNF174, ZNF180, ZNF234

Gene set: NTSR1 knockdown 96h PC3
